Organism: Homo sapiens
Source: Enrichr library LINCS L1000 Chem Pert
Set type: genes differentially expressed after treatment with a drug or compound
Resource: https://clue.io/

Up-regulated or higher (72):
KDM4A, CPOX, PIGF, AICDA, LPCAT4, AASS, TGM1, GUF1, XK, MSX1, LMAN1, ZNF83, CCDC30, PRR16, HES1, KDM5B, LIN7A, CDC42EP1, KIAA0485, KRIT1, CACNB2, TGM2, GMNN, FAM234B, KIF22,
ZNF821, EAPP, LRP3, GOLGA2, CAD, DYRK3, ITGA2B, BICD2, HAVCR1, PPP2R5E, KAT7, KHDRBS3, TWF2, RAMP2, DTNA, MVB12B, PPP1R7, ATP2C1, CDK17, KERA, CDC14A, DBP, CLPTM1, BNIP3, NUDT21,
PDPK1, CAPRIN1, CXCR5, KRAS, KNG1, LOX, ISL1, CLCNKB, NPHS1, SOX2, CDC40, CYP51A1, ATN1, HUS1, PRY, DCAF8, DKFZP434A062, PTMA, LEPR, CYP1A2, CYP3A43, NPM1

Down-regulated or lower (29):
- ATG3 (autophagy related 3)
- BLOC1S1 (biogenesis of lysosomal organelles complex 1 subunit 1)
- EPHA7 (EPH receptor A7)
- ARHGAP25 (Rho GTPase activating protein 25)
- KIF5C (kinesin family member 5C)
- AKT3 (AKT serine/threonine kinase 3)
- ITGAE (integrin subunit alpha E)
- ARIH1 (ariadne RBR E3 ubiquitin protein ligase 1)
- ADAP2 (ArfGAP with dual PH domains 2)
- ABCA5 (ATP binding cassette subfamily A member 5)
- DDX23 (DEAD-box helicase 23)
- BABAM2 (BRISC and BRCA1 A complex member 2)
- DSC3 (desmocollin 3)
- CDK1 (cyclin dependent kinase 1)
- BBS4 (Bardet-Biedl syndrome 4)
- DSG2 (desmoglein 2)
- BCL7A (BAF chromatin remodeling complex subunit BCL7A)
- MOK (MOK protein kinase)
- CACNA1I (calcium voltage-gated channel subunit alpha1 I)
- TLR4 (toll like receptor 4)
- CR2 (complement C3d receptor 2)
- GINS2 (GINS complex subunit 2)
- ACAA1 (acetyl-CoA acyltransferase 1)
- CLN3 (CLN3 lysosomal/endosomal transmembrane protein, battenin)
- NMT1 (N-myristoyltransferase 1)
- HESX1 (HESX homeobox 1)
- EP400 (E1A binding protein p400)
- CASP10 (caspase 10)
- FAM120A (family with sequence similarity 120 member A)

Set: CPC019 HCC515 6H-BRD-K88278225-10.0
